Gene set: CPC006 HCT116 6H-ct-200783-10.0
Species: Homo sapiens
Database: Enrichr library LINCS L1000 Chem Pert
Set type: genes differentially expressed after treatment with a drug or compound
Resource: https://clue.io/

Up-regulated or higher (122):
AAGAB AASS ABCA5 ABCA6 ABHD2 ADCY2 ADH5 ADRA1A AGRN AHNAK AK2 ALDOB ANKRD12 AP1M2 APEH APOA1 APOE APOOL AQP1 ASCC3 ASRGL1 ATP13A1 ATP6V1A ATXN7L1 AURKA
AZGP1P1 BCKDK BCL10 BDH2 BNC2 CACNA1I CACTIN CAPZA2 CBLL1 CCL5 CCND2 CD81 CD84 CD86 CDHR1 CEP104 CEP135 CEP97 CFLAR CLCNKB CLN3 CLN5 CNOT8 CRB1 CSNK1A1
DAP DEXI DICER1 DIPK2B DNAI2 DUSP1 EDEM3 EHD2 EHMT1 EP300 ERLIN1 FGA FN1 FTSJ1 GAPDH GAS2 GOSR1 GRTP1 GYG2 HCG4 HEBP1 HLF HLTF HSD17B12 HSP90B1
HSPG2 ICAM2 IDUA IFNGR1 IFT81 IGFBP1 IL17RC INVS IQCH JAK1 JMJD7 KCNK1 KDM4C KIF17 KLK3 LOXL1 MAIP1 MAVS MNAT1 MPP3 MVB12B MYO1F NPRL3 NR0B1 NR0B2
NRXN2 ODR4 P4HA2 PHGDH PMM2 POLD4 PPID PPIG PSG6 PTK2B PTPN13 RNF34 SMC1A SNCA SZRD1 TADA3 TBC1D1 UBQLN2 USP7 UTP25 VAMP2 ZFAND5

Down-regulated or lower (62):
CASP6, KLHDC8A, H1-6, MAPKAPK2, DDX19A, PRDM2, ALDH9A1, ZNHIT6, GFPT1, BPHL, ZSCAN12, CYP2E1, CHIC2, NRIP3, CRYZ, ZNHIT2, GUF1, AMACR, CDC34, TEX264, CD27, PGM5, ATP6V1C1, COPS7B, NRAS,
RXYLT1, ZNF787, CARTPT, KRT10, ARFRP1, KCNB1, SLF2, RECK, SMNDC1, L1CAM, GABBR2, PCBD1, KRT31, AASDHPPT, CTNND1, IPO13, PAFAH1B3, CD33, COPS8, ZNF79, CTTN, ARMH3, ERG, ZYX, CALML5,
RAC2, DDX17, ZNHIT3, RBPMS, H2BC8, CD209, H2AZ2, CLEC1B, ZNF783, ALDOA, DUSP3, PTPRF
